# BRD-A83124583_-666_MCF7_6.0_h_10.0_um

Organism: Homo sapiens
Source: Harmonizome dataset LINCS L1000 CMAP Signatures of Differentially Expressed Genes for Small Molecules
Set type: small molecule perturbation
Association: gene-small molecule associations by differential expression of gene following small molecule perturbation
Measurement: gene expression by L1000 assay

Increased expression (103):
- ADM (adrenomedullin)
- ATF4 (activating transcription factor 4)
- HERPUD1 (homocysteine inducible ER protein with ubiquitin like domain 1)
- RCAN1 (regulator of calcineurin 1)
- HMOX1 (heme oxygenase 1)
- DUSP2 (dual specificity phosphatase 2)
- CEMIP (cell migration inducing hyaluronidase 1)
- TES (testin LIM domain protein)
- UPP1 (uridine phosphorylase 1)
- FOSL1 (FOS like 1, AP-1 transcription factor subunit)
- MAFF (MAF bZIP transcription factor F)
- HSPA6 (heat shock protein family A (Hsp70) member 6)
- VEGFA (vascular endothelial growth factor A)
- RND3 (Rho family GTPase 3)
- H2BC8 (H2B clustered histone 8)
- P4HA2 (prolyl 4-hydroxylase subunit alpha 2)
- ISG20 (interferon stimulated exonuclease gene 20)
- HAPLN1 (hyaluronan and proteoglycan link protein 1)
- HBEGF (heparin binding EGF like growth factor)
- EGR2 (early growth response 2)
- IL1R2 (interleukin 1 receptor type 2)
- MYC (MYC proto-oncogene, bHLH transcription factor)
- AKR1C2 (aldo-keto reductase family 1 member C2)
- FOSB (FosB proto-oncogene, AP-1 transcription factor subunit)
- CTH (cystathionine gamma-lyase)
- FGF2 (fibroblast growth factor 2)
- ANKRD12 (ankyrin repeat domain 12)
- 1060P11.3
- SLC2A3 (solute carrier family 2 member 3)
- WARS1 (tryptophanyl-tRNA synthetase 1)
- EGR1 (early growth response 1)
- DDIT3 (DNA damage inducible transcript 3)
- TRIB1 (tribbles pseudokinase 1)
- CHORDC1 (cysteine and histidine rich domain containing 1)
- DUSP5 (dual specificity phosphatase 5)
- NQO2 (N-ribosyldihydronicotinamide:quinone dehydrogenase 2)
- CHI3L1 (chitinase 3 like 1)
- HTATIP2 (HIV-1 Tat interactive protein 2)
- HSPH1 (heat shock protein family H (Hsp110) member 1)
- NR4A1 (nuclear receptor subfamily 4 group A member 1)
- FN1 (fibronectin 1)
- NR4A3 (nuclear receptor subfamily 4 group A member 3)
- DNAJA1 (DnaJ heat shock protein family (Hsp40) member A1)
- MAP1LC3B (microtubule associated protein 1 light chain 3 beta)
- SFN (stratifin)
- TNFRSF11B (TNF receptor superfamily member 11b)
- SLC7A11 (solute carrier family 7 member 11)
- TXNRD1 (thioredoxin reductase 1)
- DDIT4 (DNA damage inducible transcript 4)
- NFIL3 (nuclear factor, interleukin 3 regulated)
- HSP90AA1 (heat shock protein 90 alpha family class A member 1)
- SLC38A2 (solute carrier family 38 member 2)
- DNAJB4 (DnaJ heat shock protein family (Hsp40) member B4)
- GCLM (glutamate-cysteine ligase modifier subunit)
- SPRR3 (small proline rich protein 3)
- PCK2 (phosphoenolpyruvate carboxykinase 2, mitochondrial)
- INHBA (inhibin subunit beta A)
- HSPA1A (heat shock protein family A (Hsp70) member 1A)
- SPRY2 (sprouty RTK signaling antagonist 2)
- INHBE (inhibin subunit beta E)
- CD69 (CD69 molecule)
- BTG1 (BTG anti-proliferation factor 1)
- PPP1R15A (protein phosphatase 1 regulatory subunit 15A)
- PHLDA1 (pleckstrin homology like domain family A member 1)
- CCDC90B (coiled-coil domain containing 90B)
- ASNS (asparagine synthetase (glutamine-hydrolyzing))
- CXCL8 (C-X-C motif chemokine ligand 8)
- H1-2 (H1.2 linker histone, cluster member)
- DUSP1 (dual specificity phosphatase 1)
- EIF5 (eukaryotic translation initiation factor 5)
- ZFP36 (ZFP36 zinc finger CCCH-type)
- EGLN3 (egl-9 family hypoxia inducible factor 3)
- KLF4 (KLF transcription factor 4)
- KLF6 (KLF transcription factor 6)
- TNFRSF12A (TNF receptor superfamily member 12A)
- TUBB2A (tubulin beta 2A class IIa)
- STK38L (serine/threonine kinase 38 like)
- DNAJB2 (DnaJ heat shock protein family (Hsp40) member B2)
- RHOB (ras homolog family member B)
- PLIN2 (perilipin 2)
- S100P (S100 calcium binding protein P)
- MCL1 (MCL1 apoptosis regulator, BCL2 family member)
- PIR (pirin)
- DHRS2 (dehydrogenase/reductase 2)
- ATF3 (activating transcription factor 3)
- EGR3 (early growth response 3)
- SLC1A4 (solute carrier family 1 member 4)
- CHAC1 (ChaC glutathione specific gamma-glutamylcyclotransferase 1)
- H2BC5 (H2B clustered histone 5)
- AREG (amphiregulin)
- EGR4 (early growth response 4)
- ZFAND5 (zinc finger AN1-type containing 5)
- H2AC6 (H2A clustered histone 6)
- SERTAD2 (SERTA domain containing 2)
- TGFBI (transforming growth factor beta induced)
- JMJD6 (jumonji domain containing 6, arginine demethylase and lysine hydroxylase)
- BTG3 (BTG anti-proliferation factor 3)
- IFRD1 (interferon related developmental regulator 1)
- GARS1 (glycyl-tRNA synthetase 1)
- ANXA1 (annexin A1)
- JUN (Jun proto-oncogene, AP-1 transcription factor subunit)
- AKR1C1 (aldo-keto reductase family 1 member C1)
- ABHD4 (abhydrolase domain containing 4, N-acyl phospholipase B)

Decreased expression (75):
ALOX5 ARHGDIB ARHGEF3 ARL6IP5 ATF5 B3GNT1 BASP1 C3 CA12 CAMK2N1 CCNA2 CD14 CD79A CTSH EIF1AX ERBB3 ESR1 GAS1 GNG11 GPD1L HES1 IGFBP5 IGHM ITPR1 KANK2
KCTD12 KHDC4 KIF20A KRT7 LGALS3BP LRIG1 MARCKS MEIS2 MINDY1 MLEC MLXIP MREG MS4A1 MYH10 NAV2 NDST1 NFIB NR2F2 NREP NT5DC2 PAX5 PBK PEBP1 PEG10 PIK3C2B
PNMA8A PRC1 PRKCD PSRC1 RARRES1 RFX5 RIN2 RPL31 SELENBP1 SH3BGRL SLC25A12 SLC39A8 SOX4 SUB1 SUV39H1 TACSTD2 TBC1D9 TCF7L2 TNFSF10 TNS1 TOP2A TSPAN13 WFDC2 ZNF185 ZNF512B
